Set: Retapamulin
Species: Homo sapiens
Database: Enrichr library LINCS L1000 Chem Pert Consensus Sigs
Set type: genes differentially expressed after treatment with a drug or compound
Resource: https://maayanlab.cloud/sigcom-lincs/#/Download

Up-regulated or higher (248):
LRRC17 RASSF2 RGCC EIF5 GATM MT1F HTRA1 DCTPP1 PCNA GOLT1B ASPA GGH CXCL14 TMEM140 ARMCX3 COPZ2 CDH6 AK4 RPL36AL OXTR CDKN3 COMMD8 ATP5F1C LAPTM5 SPRR1A
CRIPT NDUFB5 CEMIP CARHSP1 IL10RB MUC16 GALNT1 DNAJB9 SSR3 CIAO2B CCNB1 IL1R1 CPOX GPR37 DHRS9 EMP2 KHDRBS3 ENPP4 PCSK6 PXMP2 KRT6A PLIN2 TFPI CD99 DLD
RIDA ACYP2 MRPL15 TSPAN7 FRZB SAR1B ADH1C UGP2 REEP5 GTF2E1 CXCL12 THY1 SLPI HSD11B2 DNASE1L3 ADK TXNDC9 KRT23 GALNT6 ACTA2 RPP40 APEX1 KLK6 STOM PSMA3
PHLDA1 IFITM2 FABP4 SNRPB SLC39A8 THBS2 ITGB1BP1 LYRM4 DMAC2L PTGDS RPL26L1 MED7 HEY1 DCN LPL DAZAP2 ACTR10 FABP5 RAPGEF5 HSPA2 DAB2 TMEM45A PAPSS2 OGFOD1 KMO
GYPC ARMCX6 S100A9 BBOX1 RFTN1 EREG DYNLT3 EVI2A MYCN SELENOP PTPRO MPC1 GMFB PIGP MRPL22 TPM4 CXCL8 PI3 CFI SNRPG CYCS THBS1 PRPF4 RAB8B CSTA
SPRR2B CRABP1 COLEC11 FSCN1 KLK10 ADD3 PLIN3 SLN BCL11A AK5 CD53 GPRC5B CASP7 COG7 PLEK RGS4 CCRL2 DEFB1 SLC5A6 HOPX PCK1 CHI3L1 ALCAM TMEM176A TLR4
CYP2J2 ATP5PB RAB33A DOCK4 PRPS2 NEDD9 MLF1 MAT2B MT1HL1 SRGN DOK5 SKP1 PNO1 MT1H TIMM9 CLIC5 PLPBP MMD SMAGP FAM171A1 CHST15 AKR1C3 PPP1R16B MT1E NAT1
ADORA2B ADIRF CD52 TYMS ADRA2A LAMP3 CDC20 ANXA1 ANKRD46 LPAR1 MAB21L2 ADH1B GSTO1 RBP1 LIPA PPIF S100A7 CALHM2 LTF HBB LDB2 BEX3 KLK8 VTCN1 LYVE1
ICAM3 PSMA5 MRPL35 SLC38A2 PDGFD IDH2 THAP1 TFRC HILPDA COX7A1 UQCRC2 CRIP1 S100A8 DNAJA3 EFHD1 POPDC3 ARF6 KLK7 ASS1 SH3BGR SH3GLB1 MT2A IFITM1 CRYAB CNIH1
BCL2A1 MRPL39 MAL FAR2 ALDH5A1 OXA1L PSMA6 METTL18 CA2 LYRM1 DNTT FMO4 DIPK1A CYB5A IFITM3 CGRRF1 RNASE1 PDE4B STMN2 SLC17A5 JPT1 SAMSN1 MREG

Down-regulated or lower (240):
SFRP1, GAREM1, ANKRD11, DNM1, AHNAK2, IKZF1, MICALL2, CDC34, RTN3, DOCK9, ALDH1A1, CTSZ, PER3, PGGHG, SMTN, TRPM4, BTG1, KHDC4, SFI1, APLP2, RHOBTB3, USP47, KCNK3, TBL1X, KLK2,
MAOA, TMEM158, SETD2, LRIG1, SMARCA1, KLK3, LTBP4, TGFA, HSPA1A, IRS1, MTMR11, IFRD2, OSBPL10, BST2, NFIC, POU2AF1, GALNT2, OGT, EXOC7, RERE, EHBP1L1, TENT5A, APBB2, EPHA4, TFPI2,
PPP2R5E, PLCB3, BAD, SLC25A1, IARS2, TRIO, CD151, CCS, AZGP1, NAV2, KRT7, GSTT1, ZNF211, EDRF1, DMD, PRKCZ, ZNF692, KANK2, POLG2, CKAP4, RUFY3, SEMA3C, IGF2BP3, TGFBI, OTUD3,
FZD2, CRISP3, PIAS3, EPS8, MAGEA3, LGR4, MAGEA12, SIDT2, THOC2, KANK1, PNKP, FGL2, EML3, UBE2M, PBXIP1, SNRNP70, BCLAF1, PACSIN2, BAZ2A, NEFH, NELL2, IFT81, ZNF432, GABRE, NBPF10,
LSM5, NSMF, NPIPA1, COL7A1, NKTR, TNK2, ARAP1, CDS1, ZSCAN18, ITPR3, ARGLU1, CLASRP, ARHGEF40, HIP1R, CSAD, LUC7L3, TTC17, SLTM, TUFT1, TBX3, ITGA3, GNAS, MET, CDK5RAP3, JMJD6,
MGP, ASNS, RASA4, GPER1, SCPEP1, MAN2C1, FAM50A, ACADVL, PLBD1, TLE2, BTBD3, TXNIP, DES, CNN1, GNA11, SH3GLB2, TWF1, DGCR2, FUBP1, IKBKE, CUX1, OSR2, TARDBP, AP3D1, DDX11,
CCNL2, LPCAT1, PLOD2, MAPKAPK5, ZRSR2, SLC29A1, AGR2, COL6A2, STUB1, STC1, SUN1, PAEP, TIAM1, CAPRIN2, MAP7, PGC, DVL1, NUMA1, INPPL1, ZNF586, SPATA20, APOL1, VAMP1, CD163, PCP4,
SNX1, TNFRSF25, SSBP2, GABBR1, GALNT7, SFTPB, CHST2, MAN2A1, SMARCC2, PILRB, PNN, MBOAT7, OFD1, IGHMBP2, STK26, PAWR, MAST2, PNISR, TM7SF2, CXCL9, PFKM, MICAL1, PAN2, LTBP3, ANKRD10,
EFNB2, MAP3K5, ABCC5, NOTCH2, LSS, TYMP, PBX3, GOLGA8A, COL15A1, UPF3B, COL4A6, SIK1, AKT1, BMP2, PLAAT4, NISCH, NACC2, DNAJB2, CXCL13, AMT, SMAD7, TRAPPC3, CTSE, TENM1, QPCT,
NCAM1, SPOCK1, POSTN, KRT18, MSMB, BRD4, USP3, GPATCH8, RSRP1, DMPK, RBPMS, PFKL, NKX2-1, WWC3, TACC2
